# BACH2 KO MOUSE GSE30883 CREEDSID GENE 2701

Organism: Mus musculus
Source: Enrichr library TF Perturbations Followed by Expression
Set type: genes differentially expressed after knockdown, knockout, mutation or overexpression of the named gene
Resource: http://www.ncbi.nlm.nih.gov/geo/

Up-regulated or higher (285):
Efcab5, Tenm4, Qsox1, Kdm5d, Ssc5d, Rilpl1, Tubb6, Cd38, S1pr1, Gimap4, Jade2, Hs3st2, Rbms3, Actr3b, Arl5c, Rab31, Man1c1, Atp2b4, Slc9a9, Gda, Itga6, Syne1, Slc75a1, Tcp11l1, Chd3,
Anxa9, Eya2, Klf3, CMAHP, Dkk3, Ctla4, Cuedc1, Eif1, Dnajc6, Zcchc3, Gcnt1, Phyh, Pde7b, Renbp, Pde5a, Tmprss4, Ncam2, Scel, Errfi1, Arhgap31, Zbtb8a, Pde10a, Gimap8, Atp2b2, Gstm4,
Fut4, Epsti1, Fam13a, Zbtb38, Slc7a7, Id2, Myo7a, Rbm47, Cbr4, Depdc7, Tm7sf3, Il27ra, Pcbd1, Dusp5, Bicd1, Pla2g2f, Gpr65, GIMAP3P, Plpp2, Tirap, Prkcq, Dennd3, Raph1, Cdh17, F9,
Fkbp5, Anxa4, Mrtfb, Gstt2, Wdfy3, Vkorc1, Fam43a, Filip1, Ncor2, Elovl7, Dock5, Rasd1, Plxnd1, Ldlrad4, Skil, Cpeb2, Zfand4, Plagl1, Camk2b, Atp13a5, Prkar2a, Frmd4b, Tmem59l, Colec12, Irak3,
Fndc3b, Tmem132e, Hspb8, Hpse, Gabbr1, Slc6a13, Il5ra, Cd28, Ophn1, Prm1, Inpp4b, Klf8, Il12rb1, Tlr4, Slc37a1, Tmem86a, Cdhr2, Ahnak, Lcp2, Thbd, Slc44a1, Camk4, Slc17a8, Nid2, Fzd6,
Cnn2, Klhdc1, Dntt, Ets2, Pear1, Tpm1, Arhgap6, Rassf4, Smoc1, Ddx3y, Prune2, Hivep3, Ctnnd1, Rbpms, Map7, Egln3, Pstpip2, Chst11, Pfn2, Igf1, Eid3, Kdm7a, Agl, Mmp14, Phactr4,
Mir708, Galc, Fam169b, Mzb1, Ubash3a, Foxf2, Gadd45a, Mcu, Crat, Il6st, Grb7, Sertad4, Enam, Pon3, Slpi, ZNF483, Camk1g, Lat, Ints10, Hlx, Trpc5os, Tlr7, Ptpn5, Bdh1, Inpp1,
Rps6ka2, Tap2, Bok, Tmem100, Ppic, Pls3, Mpzl2, Lrp8, Afap1, Psd3, Gcsam, Fcgr4, Tspan15, Lhfpl1, Sgip1, Tcaim, Ndn, Slamf6, Sdr39u1, Fech, Gldc, Emid1, Itm2a, Syde1, Maged1,
Arhgap42, Hacd2, Zfpm2, Stub1, Pir, Capn1, Tuba8, Muc2, Lair1, Cpm, Gbp4, Sgk1, Eng, Sccpdh, Fmnl3, Ang, Phf19, Rarres1, Rpl3l, Dkkl1, Polr2k, Sox15, Cst7, Plscr2, Klhdc2,
Oaf, Pgr, Sema5a, Sntb1, Cdkn2c, Coro2b, Ttpa, Fnbp1l, Insl6, Prkag2, Adcy6, Fat1, Zcchc24, Gask1b, Dnajc15, Fbp1, Ipmk, Ryr2, Clic5, Ptgir, Raet1e, Cbln1, Malat1, Uty, Dcbld2,
Ldlrap1, Sec24d, Gca, MT2A, Crisp1, Tgfb3, Hgfac, Cpe, Rnf125, Osgin1, Fstl1, Trpc4, Nol4l, Pctp, Xbp1, Prkaa2, Pmepa1, Dipk1a, Ros1, Cav2, Atxn1, Cldn1, Gfi1b, Nckap1, Capn5,
Manea, Mgll, Atg4c, Serpinb9, Fgl2, Epcam, Cysltr1, Slamf7, Tph1, Tfpi

Down-regulated or lower (233):
Abcc1 Acss2 Adam19 Adgra3 Agpat4 Ahcyl2 Aim2 Airn Aldh2 Angptl2 Ano10 Ano3 Anxa5 Arhgef9 Armcx3 Arsk B3gnt5 B4galnt4 Bach2 Bahcc1 Bbc3 Bcar3 Bche Bcl2 Bcl2l1
Bfsp2 Bhlhe40 Bmpr1a Bmpr2 Btg2 Capg Capn2 Card6 Casd1 Cask Cd22 Cd53 Cd74 Cd80 Cd96 Cdkl5 Cdkn2a Chst15 Clic6 Cmpk2 Cobll1 Col5a2 Cox7a1 Crhbp Crim1
Csgalnact2 Csnk1e Ctnna1 Ctss Cul7 Cxcr4 Ahrr Cyth3 Dclk2 Ddc Def6 Dhrs3 Dyrk3 Eda2r Eeig2 Egr1 Emb Emp3 Endou Epha2 Ephx1 Ern1 Fcrla Fgd2 Flt3
Gadd45b Gapt Garem1 Gas7 Gfra1 Gnai1 Gphn Gpm6a Grb10 Gria3 Gstk1 H19 Hmces Ifitm1 Ifitm3 Igf2bp3 Igfbp4 Il1r2 Il2ra Inka2 Inpp5f Iqgap2 Irs1 Kcna3 Kcna5
Kcng1 Kcnk5 Kif21b Kifap3 Kirrel1 Klf12 Klrd1 Kynu Large1 Ldlrad3 Lgals1 Lgals3bp Lgmn Lhfpl6 Lhx2 Lrrc28 Lrrc4c Lrrtm2 Ly6d Magef1 Map3k5 Map6 Mctp2 Mfsd2a Mgat4a
Mid1 Milr1 Mreg Myl4 Myo5a Neu1 Nfkbiz Niban2 Niban3 Nkain1 Nkd2 Nova1 Nr4a1 Nt5e Id3 Otulinl Pafah1b3 Pals1 Pam Phactr2 Phlda3 Pik3r3 Pik3r5 Pim2 Pla2g4a
Pld4 Plxdc1 Plxdc2 Ccn3 Plxna3 Plxnc1 Praf2 Prdm8 Prelid2 Prrg4 Psrc1 Ptafr Pgf Ptprs Pvt1 Rabgap1l Rag1 Rag2 Ramp1 Rassf2 Rcan2 Rcbtb1 Retreg1 Rftn1 Rgmb
Rgs10 Rnase6 Rnf130 Rnf144a Rpp25 Rps6ka1 Rragd Ryk S100a10 S100a11 Samd9l Satb1 Scpep1 Sell Sema4b Septin10 Serpine2 Sh2d5 Slc16a14 Slc9a7 Slitrk3 Smad3 Snord118 Snx10 Spi1
Spire1 St3gal5 Stk39 Stxbp6 SULT1D1P Sv2a Syt1 Syt11 Tbxa2r Tdrkh Tiparp Tmed3 Tmem108 Tmem163 Tmem255a Tmem74 Tmem98 Tnfrsf19 Tnfsf8 Trem1 Tspan2 Tspan3 Uchl1 Usp11 Usp53
Ust Vopp1 Vrtn Xist Zdhhc2 Zfp318 Zmat3 Zswim6

Study: GSE30883
